Organism: Homo sapiens
Source: Harmonizome dataset LINCS L1000 CMAP Chemical Perturbation Consensus Signatures
Set type: small molecule perturbation
Association: gene-small molecule associations by differential expression of gene following small molecule perturbation
Measurement: gene expression by L1000 assay

Increased expression (9):
- CASP2 (caspase 2)
- IDE (insulin degrading enzyme)
- SIRT3 (sirtuin 3)
- LSM5 (LSM5 homolog, U6 small nuclear RNA and mRNA degradation associated)
- DES (desmin)
- MRPS16 (mitochondrial ribosomal protein S16)
- MYH7 (myosin heavy chain 7)
- VWF (von Willebrand factor)
- MYOZ2 (myozenin 2)

Decreased expression (6):
RBKS, NAT2, NUP85, CIAO3, MAP7, ATP10D

Gene list: BRD-K70794677
